Organism: Homo sapiens
Source: Harmonizome dataset NIBR DRUG-seq U2OS MoA Box Gene Expression Profiles
Set type: drug perturbation
Association: gene-drug perturbation associations by differential expression of gene following drug perturbation
Measurement: gene expression by RNA-seq

Increased expression (3):
EGR4, RPL35, RPL15

Decreased expression (2):
- MAGED1 (MAGE family member D1)
- HLA-B (major histocompatibility complex, class I, B)

Gene list: AD-27-JS45_0.1uM
Dose=0.1uM, 4-Methylhistamine, HRH4 agonist targeting HRH4 (Novartis, 37463)
Link: https://pubchem.ncbi.nlm.nih.gov/compound/37463
